Gene set: Genes Down-Regulated In Myotonic Dystrophy 1 And 2 Markers In Human Skeletal Muscle E-D-7014
Species: Mus musculus
Database: Enrichr library HDSigDB Mouse 2021
Set type: gene signatures collected for Huntington's disease research
Resource: https://www.hdinhd.org/

Genes (200):
Abcc9, Abraxas2, Adcy2, Ahcyl2, Akap1, Amotl1, Anapc1, Angpt1, Arfgef1, Arfgef2, Arpp21, Asb11, Atf7ip, Atp1b4, Atp2a2, Bard1, Bcl2l13, Bpnt2, Btbd1, Camsap1, Cap2, Cbfb, Ccpg1, Cdk8, Cdkn2aip,
Cep85, Cfl2, Chrna1, Ckb, Clasp2, Clcn4, Clip4, Cnot8, Colq, Cyb5r1, Dancr, Dbp, Dbt, Dmac2l, Dmpk, Dnajc12, Dnm1l, Dst, Dtna, Dtnbp1, Efcab14, Emc3, Ermp1, Esrrg, Fam220a,
Fbxo40, Filip1l, Foxn3, Fry, Fsd1l, Gab1, Gle1, Gopc, Gpd1l, Gpt2, Grpel2, H2ac19, Hacd1, Hipk3, Hspb3, Hsph1, Ide, Idi2l, Ift81, Igf2r, Il17d, Itgb6, Kansl1l, Kbtbd2, Kif1b,
Klf12, Kpna4, L2hgdh, Lig4, Lman1, Lmod3, Lrp12, Lrp1b, Lrrc39, Macf1, Man1a2, Maob, Map2k4, Mccc2, Met, Mfn1, Mgme1, Mims2, Mmachc, Mospd1, Mpp7, Mrpl19, Msi2, Mthfd2l, Mtmr1,
Mtus1, Mylk3, Ncoa1, Ndufaf7, Nemf, Nfatc1, Nln, Nphp1, Nudt4, Nup37, Nxpe3, Opa1, Osbpl2, Oxct1, Pacsin2, Papola, Papolb, Pcm1, Pcyt1a, Pde11a, Pde4dip, Pdlim5, Pdp1, Pfkfb2, Phtf2,
Pip4k2b, Pkia, Pla2g12a, Pln, Plxnc1, Polk, Popdc1, Ppp2r3a, Ppp3cb, Ppp6c, Prepl, Psme4, Ptpn4, Pygo1, Rab10, Ralgapa2, Ranbp9, Rap2a, Rbfox1, Rc3h2, Rcor3, Rnf144b, Rnft1, Rock2, Rps6kc1,
Rspo3, Sar1b, Scn2b, Scrn3, Scyl2, Sec61a1, Sema3c, Senp2, Serbp1, Slain2, Slc25a46, Slc38a2, Smarcc1, Snx19, Snx20, Sort1, Sos1, Sp1, Spire1, Ssh2, Steap3, Strip2, Sun1, Tecrl, Tent5c,
Tfdp2, Tia1, Tmed5, Tmem47, Tmem65, Tnik, Tnpo1, Tor3a, Trak1, Trip11, Trmt1l, Tubgcp5, Ube2g1, Ube3a, Ube3c, Ube4b, Usp13, Usp15, Usp38, Vldlr, Wbp4, Wdr26, Wdr48, Zfr, Zranb1
